Organism: Homo sapiens
Source: Enrichr library LINCS L1000 Chem Pert
Set type: genes differentially expressed after treatment with a drug or compound
Resource: https://clue.io/

Up-regulated or higher (85):
ACSF2, ADAMTS7, ADAR, ADCK2, ADCYAP1, AFF1, AGRN, AHCYL2, AKAP13, AKIRIN2-AS1, ALG12, ALG8, ALMS1, AMDHD2, ANXA2P2, APMAP, APOE, APOOL, APPBP2, ASCL1, ATAD2, ATP6V0E1, ATXN2L, AURKA, BAHCC1,
BCAP29, BHLHE40, BTD, CA4, CACNG4, CACNG5, CAPN6, CDC14B, CDH2, CENPN, CENPS, CEP72, CEP85, CFH, CHMP6, CLEC16A, CSF2RA, DNAH6, DPM2, DYRK2, EDEM2, ENPP1, ESR1, FAM149B1, FRMPD1,
GAR1, H4C3, HDAC6, HLA-DRA, HTT, IGHM, ITCH, ITGA8, ITIH4, LYRM1, MIF, MTCL1, MTERF3, NEU2, NNT, NOP14-AS1, NOX4, NPAS1, NPHP4, NRF1, PATJ, PLS1, POU3F2, PTPRF, RETREG2,
SKIC2, SORBS3, SPAG7, TCF12, TMEM230, TMEM97, TP53BP1, ZNF148, ZNF821, ZNF83

Down-regulated or lower (30):
- MPC2 (mitochondrial pyruvate carrier 2)
- HSD17B6 (hydroxysteroid 17-beta dehydrogenase 6)
- AP1S1 (adaptor related protein complex 1 subunit sigma 1)
- BSCL2 (BSCL2 lipid droplet biogenesis associated, seipin)
- RFX5 (regulatory factor X5)
- ATP2C1 (ATPase secretory pathway Ca2+ transporting 1)
- RITA1 (RBPJ interacting and tubulin associated 1)
- GAP43 (growth associated protein 43)
- CTNNA1 (catenin alpha 1)
- KLHL21 (kelch like family member 21)
- PODXL (podocalyxin like)
- PLPBP (pyridoxal phosphate binding protein)
- PCM1 (pericentriolar material 1)
- PAK6 (p21 (RAC1) activated kinase 6)
- DNAJC7 (DnaJ heat shock protein family (Hsp40) member C7)
- HRH4 (histamine receptor H4)
- SNAPC3 (small nuclear RNA activating complex polypeptide 3)
- IL16 (interleukin 16)
- GUF1 (GTP binding elongation factor GUF1)
- SLC30A10 (solute carrier family 30 member 10)
- CYLD (CYLD lysine 63 deubiquitinase)
- OXA1L (OXA1L mitochondrial inner membrane insertase)
- RPL31 (ribosomal protein L31)
- COPB2 (coat protein complex I subunit beta 2)
- SLC3A2 (solute carrier family 3 member 2)
- PLEKHM1 (pleckstrin homology and RUN domain containing M1)
- GJA5 (gap junction protein alpha 5)
- EED (embryonic ectoderm development)
- GNA11 (G protein subunit alpha 11)
- FNBP1 (formin binding protein 1)

Set: CPC014 VCAP 6H-s1053-10.0
